Gene set: BRD-K21246672
Species: Homo sapiens
Database: Harmonizome dataset LINCS L1000 CMAP Chemical Perturbation Consensus Signatures
Set type: small molecule perturbation
Association: gene-small molecule associations by differential expression of gene following small molecule perturbation
Measurement: gene expression by L1000 assay

Increased expression (35):
- LYN (LYN proto-oncogene, Src family tyrosine kinase)
- RPSA (ribosomal protein SA)
- TRAPPC14 (trafficking protein particle complex subunit 14)
- POLR1C (RNA polymerase I and III subunit C)
- OCEL1 (occludin/ELL domain containing 1)
- NR2F6 (nuclear receptor subfamily 2 group F member 6)
- RPS5 (ribosomal protein S5)
- RPLP0 (ribosomal protein lateral stalk subunit P0)
- PRSS3 (serine protease 3)
- RPLP1 (ribosomal protein lateral stalk subunit P1)
- RPL39 (ribosomal protein L39)
- CEP57 (centrosomal protein 57)
- NLRP2 (NLR family pyrin domain containing 2)
- HSD11B1 (hydroxysteroid 11-beta dehydrogenase 1)
- TMSB10 (thymosin beta 10)
- GATM (glycine amidinotransferase)
- RPL30 (ribosomal protein L30)
- NCF1C (neutrophil cytosolic factor 1C (pseudogene))
- ACOX3 (acyl-CoA oxidase 3, pristanoyl)
- RPL17 (ribosomal protein L17)
- RASSF2 (Ras association domain family member 2)
- GUCA1A (guanylate cyclase activator 1A)
- RPL13A (ribosomal protein L13a)
- TLX2 (T cell leukemia homeobox 2)
- EPS15 (epidermal growth factor receptor pathway substrate 15)
- NOTCH1 (notch receptor 1)
- SERPINB7 (serpin family B member 7)
- RPL27 (ribosomal protein L27)
- RAB25 (RAB25, member RAS oncogene family)
- PCNA (proliferating cell nuclear antigen)
- PNLIPRP2 (pancreatic lipase related protein 2 (gene/pseudogene))
- ST14 (ST14 transmembrane serine protease matriptase)
- COLEC11 (collectin subfamily member 11)
- DNMT3L (DNA methyltransferase 3 like)
- ETV6 (ETS variant transcription factor 6)

Decreased expression (71):
PLK1, PLSCR3, COL4A5, OR7C1, SLC35B1, CD96, DNAH2, IL5RA, CCR6, STAT5B, SDR39U1, ELP1, SCIN, EBF2, SH3BP5, PRKACG, PSIP1, COL5A3, LYZL6, POU4F2, BTG2-DT, SSX7, IL7R, CNGB3, LRPPRC,
PACC1, SCNN1G, TPBG, KCNJ9, KCNA4, RTL8A, CD101, MILR1, PRMT8, EFR3B, CD28, GALNT8, STX17, ZCWPW1, CALB2, CCDC86, PIMREG, ACKR5, DYNC2H1, GALNT14, CIT, DENND1C, ANXA10, DSCR4, NHLH2,
PPP1R12B, NUCKS1, INHBC, SIRPG, NRIP3, EDAR, GRM8, HYDIN, CA14, LINC00474, FOXRED2, CACNG1, UBFD1, TNFSF15, KHNYN, ECPAS, INCENP, PSMD9, PBOV1, CENPI, SEC11A
